Organism: Rattus norvegicus
Source: Enrichr library DrugMatrix
Set type: genes differentially expressed in rat or human cells and tissues after a compound
Resource: https://ntp.niehs.nih.gov/drugmatrix/

Up-regulated or higher (278):
A2m, Aadat, Abcd3, Acaa1b, Acaa2, Acadl, Acadm, Acadvl, Acat1, Acox1, Acox2, Acsl1, Acsl3, Acsl4, Adh4, Adhfe1, Adtrp, Aig1, Alas1, Aldh3a2, Amacr, Apeh, Apoc1, Aqp7, Araf,
Arf5, Atf3, Atp5f1a, Atp5f1c, Atp5f1d, Atp5mc2, Atp5mc3, Atp5po, Bag3, Bbs2, Bri3, Bsg, Btf3, Btg2, Bzw1, C1qbp, C5h1orf50, C9, Ca3, Cacna2d3, Cbr4, Ccdc86, Ccs, Cdc42, Cdv3l1,
Cela1, CES5, Cfap20, Chchd6, Churc1, Ciapin1, Cib2, Cidea, Cisd1, Cisd3, Clic2, Clu, Cmbl, Commd5, Comtd1, Cops9, Coq7, Cox14, Cox5a, Cox7a2l, Cox7b, Cpq, Cpt1a, Cpt1b, Cpt2,
Crat, Crot, Csad, Csde1, Cstb, Ctsh, Cyp17a1, Cyp2a2, Cyp2e1, Dctpp1, Decr1, Dhdds, Dhrs7, Dnajb9, Dus1l, Ebpl, Eci3, Ehhadh, Eif2s1, Eif2s2, Eif4a1, Emc3, Enc1, Enpp2, Epcam,
Ephx2, Esd, Ethe1, Fabp1, Fabp7, Fads1, Fads2, Farsb, Fasn, Fbp1, Fbxo21, Fh, Fmo3, Fos, Fth1, Furin, G0s2, G6pc1, Gdf15, Got2, Grpel1, Gys2, Hacl1, Hadh, Hadhb,
Hcfc1r1, Herpud1, Higd2a, Hpn, Hprt1, Hsd17b10, Hsd17b2, Hspa8, Hspe1, Ifrd1, Immt, Jade1, Kgd4, Klf9, Kmt2b, Lamtor2, Lamtor4, Lcn2, Ldha, Lias, LOC679725, Lrpprc, Lyplal1, Manf, Map2k5,
Mat1a, Mcee, Mcrip2, Me1, Mlycd, Mrfap1, Mrpl14, Mrpl16, Mrpl17, Mrpl30, Mrpl32, Mrpl53, Mrpl9, Mrps16, Mrps24, Mrps25, Mrps33, Mrps7, Msrb1, Mtarc1, Mtch2, Mterf4, Myadm, Naxe, Ndufa10l1,
Ndufa3, Ndufa5, Ndufb11, Ndufb5, Ndufb8, Ndufs2, Ndufs7, Nedd8, Nme2, Npm1, Nudt21, Nudt7, Nupr1, Orm1, Pbld1, Pdk4, Pex11a, Pfkfb1, Pgam1, Pgrmc2, Pkp2, Pmpca, Pnpla2, Polr2i, Ppcs,
Ppp1ca, Prdx4, Prkd3, Psma2, Psma4, Psma6, Psmb2, Psmb3, Psmb4, Psmb7, Psmd6, Psme2, Pxmp2, Pxmp4, Rab11a, Rab5if, Ran, Rapgef4, Rdh16, Retsat, Rnls, Rpl18, Rpl35a, Rps10, Rps11,
Rps17, Rps20, Rps3a, Rraga, Sar1b, Sdhb, Sds, Sec23b, Serp1, Sert1, Slc25a20, Slc25a30, Slc27a2, Slc38a4, Smim14, Snw1, Sod1, Sorbs1, Spcs3, Srm, Stap2, Stat3, Suclg1, SULT1C1, Sult1e1,
Tbca, Thnsl2, Timm10, Timm10b, Timm17a, Timm21, Tmbim6, Tmem126a, Tmem14c, Tmt1a, Tnfrsf9, Tprg1l, Trap1, Txn1, Txnip, Ube2b, Ubr7, Ugdh, UGT1A6, Usp18, Uxt, Vdac2, Vnn1, Vps29, Wdr12,
Ybx1, Yrdc, Ywhah

Down-regulated or lower (322):
Abat Abcc6 Acly Acss2 Acta2 Acy1 Adh1c Adipor2 Adora3 Agpat2 Ahcy Akr1a1 Akr1c14 Akr1d1 Akr7a3 Alad Alb Aldh6a1 Ang Ankrd13c Aox1 Apcs Apoa1 Apoa2 Apoa5
Apoe Arap1 Arhgef19 Asic3 Tat Atp6ap2 Atp6v0b Avpr1a Azgp1 Baat Banf1 Bmal1 C1qa C1qb C1qc C2 C3 C4bpa C4bpb Calm3 Canx Capn15 Carhsp1 Cavin3 Cbs
Ccl6 Cd14 Cd302 Cd63 Cd74 Cdh1 Cdk1 Cdo1 Cept1 Ces1c Ces1e Cfi Chka Chmp5 Cmpk1 Comt Cops2 Cops4 Cp Cpb2 Cpn1 Creld2 Csrp1 Cth Ctsc
Cxcl12 Cyb5a Cycs Cyp1a2 Cyp2c11 Cyp2c22 Cyp2c6 Cyp2f4 Cyp3a18 Cyp3a23-3a1 Cyp4f6 Cyp51 Cyp7a1 Dab2ip Dcxr Ddc Depp1 Dgat2 Dhtkd1 Dio1 Dmgdh Dnajc12 Dnajc9 Dnase1l3 Dpyd
Dpys Dstn Eef2 Ei24 Eif4g2 Emc10 Ephx1 Erp29 Fahd2a Fbxw5 Fcna Fdft1 Fetub Fez2 Fgb Flna Fmo1 Ftcd Gamt Gbe1 Gc Gck Gclc Gclm Ghdc
Glod5 Gnmt Gsta2 Gstm1 Gsta3 Gstt3 Gucy1b2 H1f0 Haao Hao2 Helz2 Hhex Hmga2 Hmgcr Hmgcs1 Hp Hrg Hsd17b6 HSD3B Hspa5 Hspb3 Htra1 Ibsp Icam1 Idi1 Inhbe
Insig2 Itih3 Itih4 Kcna2 Khk Kifc1 Pnp Kmo Laptm4b Lcat Ldhal1 Lipc LOC120102456 LOC302085 Ltbp4 Mal2 Maob Mbl1 Mdh2 Mgat1 Mgat4b Mif Mpc1 Mpnd Msmo1
Mvd Mvk Myh9 Napa Ninj1 Nlgn2 Notch2 Npc2 Nqo1 Nrbp2 Nrep Nsdhl Nt5e Oaf Osgin1 Pacc1 Pah Papss2 Pawr Pck1 Pdia3 Pdia4 Pdia5 Pecr Peli1
Pemt Pgk1 Pgrmc1 Phb2 Phlda3 Pigr Pkdcc Pkig Pklr Plbd2 Plg Pmvk Pnrc1 Pon1 Pon2 Popdc2 Ppa1 Ppp1r3c Ppp4r3a Prc1 Proc Prodh1 Prodh2 Prph Psmc2
Rab38 Rai14 Raly Rarres2 Rbm8a Rbp1 Rcbtb2 Reep6 RGD1309362 RGD1564906 RGD1565157 RGD1565889 Rida Rnase4 Rnf5 Rpl10 Rpl10a Rpl12 Rpl23 Rpl6 Rps15 Rps19 Rps6 Rps8 Rpsa
RT1-Da Sc5d Scarb1 Sccpdh Sdf2l1 Selenbp1 Selenop Selenow Sephs2 Serf2 Serpina10 Serpina11 Serpina3c Serpina3m Serpind1 Serping1 Sigmar1 Slc10a1 Slc19a2 Slc22a1 Slc39a8 Slc6a13 Slco2b1 Slpi Smco4
Snrnp25 Sparc Spon2 Spp2 Srsf5 St3gal6 Stac3 Stard10 Stbd1 Stmn1 Sub1 Sult2a1 Tacr1 Tagln2 Tcp1 Tent2 Tfrc Thap3 Tm9sf1 Tmed2 Tmed9 Tmem150a Tmem176a Tmem97 Tpt1
Tsc22d1 Tsku Tst Ttc13 Ttn Tuba1b Tubb4b Tubb5 Tyrobp Ugp2 Ugt2b15 Unc5a Upb1 Uqcrh Use1 Vdac3 Vps51 Vtn Wsb2 Xpo7 Znrf1

Gene set: Fenofibrate-43 mg/kg in Corn Oil-Rat-Liver-3d
